# Trypanosoma cruzi_human_fibroblast_GSE13791_microbe:243

Organism: Homo sapiens
Source: Enrichr library Microbe Perturbations from GEO
Set type: genes differentially expressed after infection
Resource: http://www.ncbi.nlm.nih.gov/geo/

Up-regulated or higher (162):
LAP3, SECTM1, SAMD9, TNFSF13B, IFIH1, CD164, OAS3, MT1G, RPS18, PTX3, COL1A2, TMSB4X, RND3, MT1F, PNPT1, LDHA, FTL, HLA-A, GPNMB, RSAD2, CKAP4, IFI44, TDRD7, SGK1, OAS1,
LIPA, PPIA, EEF1A1P9, BATF2, C6orf62, ENO1, MT1H, HERC5, MT1X, DNAJA1, PTGS2, PSMB8, MT-CO1, MYD88, TMEM50A, LGALS3BP, SAMHD1, TRIM5, HLA-E, LUM, BNIP3, MAFF, ISG15, PKM, HLA-G,
HLA-J, FTH1P5, HLA-C, HLA-F, SP110, PSMB10, SAMD9L, TUBB4B, ARMCX1, CARD16, DKK1, LY6E, KRT34, RNF149, PLSCR1, ANXA2, SHFL, C1S, MX2, LGALS1, AKR1B1, GBP1, GREM1, ISG20, CNP,
IFI6, SOD2, DYNLT1, TAP1, EEF1A1, DTX3L, B2M, STING1, LAPTM4A, PSME2, IFITM2, IFITM3, H2AC19, GBP3, TMSB10, PLOD2, MT-CO2, RPL41, NFKBIA, MX1, TIMP1, PLAAT4, EPSTI1, RPL39, IFI44L,
ZNFX1, IFNB1, PARP12, IFIT3, DCAF6, WARS1, CLIC1, SCARB2, IL6, IFIT1, TPT1, GAPDH, IFI35, MYL12B, MLKL, SLC71A1, IFITM1, CMPK2, PSMA4, BST2, TMX1, USP18, CCL2, HLA-B, TENT5A,
LGMN, UBE2L6, STAT1, TRIM22, GMPR, CASP1, GLRX, SPARC, OAS2, CCL5, RNF114, PMAIP1, TNFSF10, OASL, MT1HL1, LOC100288985, ACTB, IRF7, MT-ND4, IFIT2, STAT2, DDX60, PGAM1, IFI30, IGFBP6,
TFPI2, SQOR, ADAR, IGFBP4, UBC, IFI27, MT2A, PSMB9, IFI16, NMI, PANX1, RIGI

Down-regulated or lower (438):
ARL6IP1, PPP1CC, ARL6IP5, RPS4Y1, TAX1BP3, KRT18, ADI1, ATP5MK, HNRNPA1P10, RPS5, KIF20A, RPL31, SNHG8, SSR4, KDELR3, RPL14, SOD1, SEC11A, PRDX6, BEX3, AP3S1, RAB34, DAD1, CFL2, FLNC,
EIF1, PCOLCE, PSMC1, SNHG16, ROMO1, SOCS5, RPS17, BASP1, VKORC1, RPL36AL, SCP2, UCHL1, NDUFA8, RPL9, ARPC2, NAP1L1, H3P6, DCTN3, ALDH1A1, OAZ1, GPX1, CD99, COX6B1, IRF2BPL, UQCRC1,
GABARAPL2, EEF1D, SND1, PTP4A2, COLEC12, PHB2, NDUFA11, ALDH9A1, CWC15, ADM, CHCHD2, TMEM14C, MMADHC, RPL36A, CORO1C, SKP1, IMPDH2, NXN, HSPB1, RNF11, PABPC4, NACA, MGST1, TAGLN, HMGN2,
RPL3, DHRS3, RPL11, DSTNP2, SRSF9, GTF3C6, PPDPF, RCN2, WNT5A, CBX3, MRPS21, LASP1, SLC25A5, EID1, TRMT112, RPL29, FDFT1, LAMC1, TUBB6, LGALS3, EEF2, UFC1, ATF4, LTA4H, RPL12,
SSR2, IARS1, RPL35A, KLHDC2, TRAPPC5, PSMB6, PFN1, MIF, RAN, COXFA4, PTTG1, RPL24, RPL30, RPS15, H2AZ1, FHL2, TUBA1C, COX8A, GNAS, RPLP0, TUBA1B, EEF1G, MYL9, NOP10, DCN,
ASS1, RPL22L1, MRPL3, GPX8, PRDX1, VDAC2, TUBB, ETHE1, PRDX5, NHP2, RPL18AP3, MAGED1, UBE2C, SUMO2, RPL27, LDHB, FSCN1, SLIRP, SNRPD3, SERINC1, ATP5PF, EPB41L4A-AS1, COX7C, RPL13A, PRC1,
OSTC, MAB21L1, ATP5MC2, SRP14, ANP32B, PHPT1, CAPNS1, RPS3A, VBP1, RFLNB, RPS26, NDUFS5, UQCRB, PXDN, RPS3, CUTA, OST4, NT5C3B, COX6C, RACGAP1, GLO1, SELENOM, UQCRQ, HINT1, TMED2,
MT-ND2, COL5A1, CTHRC1, RPL22, BTF3, PSMC3, GPX4, RPS27L, RPLP2, TUBA1A, RPL7A, SLC25A3, UQCRFS1, NEDD8, TCEAL3, GTF2IP1, EIF3I, EIF3E, PAM, RPL21, BZW2, OAT, NEK7, RBBP7, HMGN1,
ZNHIT1, PABPC1, PGRMC1, DBI, MT-ATP6, RPS21, RPL8, YIPF5, RPL19, SF3B6, NDUFA12, FAP, UQCR10, HNRNPA1, GNG10, KRT10, SLC25A6, CNN1, EIF3H, YBX1, RPS13, PSMB1, ANXA1, CCN2, S100A4,
EIF4H, RPS9, RPS7, RSL24D1, EEF1B2, REXO2, RPS28, COX6A1, ATP5F1B, RAP1B, HNRNPA0, COL12A1, RPS4X, EIF3CL, RPL36, EIF3F, UQCRH, RPS8, TPM1, RPL13, SNRPG, UBL5, TSHZ1, PPT1, BNIP3L,
C12orf57, COMMD6, APEX1, MORF4, IGFBP7, ATP5MJ, NDUFS6, RTRAF, UBA52, BZW1, HNRNPC, CALU, PTTG1IP, PFN2, ASNS, SNRPD2, PCDH18, EIF3L, FBL, TCIM, MARCKS, PARK7, RPL38, AMZ2, TRMT5,
RPL23A, FAU, TMEM230, CAV1, TMEM258, NARS1, ACTR10, RPL5, PSAT1, RHOA, YWHAZ, ATXN10, SF3B5, ITGAE, EIF4A2, SNHG32, OSR2, NPM1, RPL7, ATP5PD, RPL4, DPYSL2, GABARAP, DYNLL1, QARS,
STARD7, EIF2S2, CAVIN3, COX7A2, NSA2, EDF1, IGFBP3, NNMT, PSMA1, LOXL1, TWIST1, LAMP1, ARPC1A, FRMD6, FBLN1, SRP9, COL3A1, TGFB1I1, COX7A2L, RNASEK, ATP5F1A, RNH1, NQO1, CCNG1, POLR2J,
RPS27, ATP5MG, RPL32, NME1-NME2, PDHB, CNN2, PSMC5, TALDO1, NDUFA1, PABPC3, NREP, PSMB5, COL5A2, THBS2, ATP5ME, ARPC3, PFDN5, RPS11, YWHAQ, TBCA, MIR1244-3, TNS3, KPNA2, LXN, XPOT,
TCEAL4, CAPN2, SNHG29, SNAI2, EFEMP1, EIF3G, CCT3, PSMB3, EFEMP2, PPP1CB, RPL17, UBE2S, H4C3, ODC1, RPLP0P6, DSTN, RPL13AP6, GDI2, PSMB4, CSRP1, NDUFA13, AP2M1, ADAMTS1, PSMD8, PSG5,
HMGB2, ATP5F1E, UBE2E3, RPL10A, CYTOR, NORAD, PPIB, COX5B, PAPSS2, EGR1, RAB13, TGFBI, EIF4B, TXNDC5, CDIPT, MORF4L1, ELOB, GAS5, MEST, RPL23, CHN1, RPL6, SNHG6, CD248, KDELR2,
RPL26L1, ISCU, RTL8C, FHL1, LSM7, CDK2AP1, GARS1, TMA7, MRPL36, VCL, RPL35, FBN1, SBDS, RAB1A, RPS14P3, RPS6, RPS25, C19orf53, ATP5PB, RPS20, H3-3B, RPS16, COX4I1, NDUFB9, SEC31B,
GJA1, ATP5F1C, OXTR, POLR2L, RPL18, TKT, RPS29, FERMT2, RPL15, TOMM7, NBPF10, HEBP2, VAMP3

Study: GSE13791
